CPC017 HEPG2 6H-ryuvidine-10.0
Homo sapiens, Enrichr library LINCS L1000 Chem Pert

Set type: genes differentially expressed after treatment with a drug or compound
Resource: https://clue.io/

Up-regulated or higher (105):
ABHD2, ADAMTS7, ADH5, ALDH4A1, ALDOA, APBB2, APLNR, APOOL, ARHGAP33, ARHGAP35, ARL6IP1, ATP1B1, ATP2B3, ATP9B, BAG3, BRAP, C11orf71, CACNA1I, CACNG5, CALU, CAPN10, CCDC59, CCKBR, CCL17, CCR9,
CD4, CD44, CEP72, CHD7, CHD8, CLEC1B, COIL, COLGALT2, EIF3D, EN1, EPS8, ERLIN2, ESYT1, FBXO7, FHL1, FOXC2, FSD1, GAPDH, GTF2E2, H2BC8, HOMER2, IL16, IL17RC, INSL6, ITGB3,
ITM2B, ITPK1, ITSN1, KAZALD1, KDM4C, KIF18B, LAMP2, LAP3, MACF1, MAPKBP1, MBNL1, MEST, MRM2, MTCL1, NFKBIB, NPBWR2, NR0B1, NR0B2, NR2F6, NR4A3, OAS1, PAGR1, PITPNM1, PMP22, PMPCA,
PNLIPRP2, PPWD1, PRCP, PRR16, PTK2B, PTPRF, PYGL, QTGAL, RAB27A, RAD50, RARB, RBFOX1, RNF34, RPL3, SMYD3, SNX3, SQOR, ST3GAL6, TADA3, TFCP2, THRA, TJP1, TM6SF1, TRAM2, UBQLN2,
UTP14A, ZNF148, ZNF407, ZWILCH, ZXDC

Down-regulated or lower (65):
- TGM1 (transglutaminase 1)
- ENOPH1 (enolase-phosphatase 1)
- BBLN (bublin coiled coil protein)
- CDK17 (cyclin dependent kinase 17)
- APMAP (adipocyte plasma membrane associated protein)
- QTMAN (queuosine-tRNA mannosyltransferase)
- ZNF443 (zinc finger protein 443)
- ATXN10 (ataxin 10)
- AGRN (agrin)
- TMCO1 (transmembrane and coiled-coil domains 1)
- C3 (complement C3)
- CMKLR1 (chemerin chemokine-like receptor 1)
- NEDD4L (NEDD4 like E3 ubiquitin protein ligase)
- DSP (desmoplakin)
- KBTBD2 (kelch repeat and BTB domain containing 2)
- ESR1 (estrogen receptor 1)
- CPS1-IT1 (CPS1 intronic transcript 1)
- CCNC (cyclin C)
- CTSE (cathepsin E)
- RFC2 (replication factor C subunit 2)
- CIB2 (calcium and integrin binding family member 2)
- DDX3X (DEAD-box helicase 3 X-linked)
- ATP5PO (ATP synthase peripheral stalk subunit OSCP)
- EDF1 (endothelial differentiation related factor 1)
- ANKRD12 (ankyrin repeat domain 12)
- FXYD5 (FXYD domain containing ion transport regulator 5)
- DLD (dihydrolipoamide dehydrogenase)
- KCNJ12 (potassium inwardly rectifying channel subfamily J member 12)
- ELK4 (ETS transcription factor ELK4)
- ADCY9 (adenylate cyclase 9)
- KXD1 (KxDL motif containing 1)
- DTNA (dystrobrevin alpha)
- MLN (motilin)
- SLC19A4P (solute carrier family 19 member 4, pseudogene)
- ENPP1 (ectonucleotide pyrophosphatase/phosphodiesterase 1)
- MFSD1 (major facilitator superfamily domain containing 1)
- CACNB1 (calcium voltage-gated channel auxiliary subunit beta 1)
- CBL (Cbl proto-oncogene)
- CDK6 (cyclin dependent kinase 6)
- EPB41L3 (erythrocyte membrane protein band 4.1 like 3)
- HLA-DRA (major histocompatibility complex, class II, DR alpha)
- CASKIN2 (CASK interacting protein 2)
- GTF2H2B (general transcription factor IIH subunit 2B (pseudogene))
- TMEM230 (transmembrane protein 230)
- RETREG2 (reticulophagy regulator family member 2)
- DR1 (down-regulator of transcription 1)
- HSPG2 (heparan sulfate proteoglycan 2)
- CREB1 (cAMP responsive element binding protein 1)
- RAB3GAP2 (RAB3 GTPase activating non-catalytic protein subunit 2)
- INHBE (inhibin subunit beta E)
- CGREF1 (cell growth regulator with EF-hand domain 1)
- CPS1 (carbamoyl-phosphate synthase 1)
- H3C8 (H3 clustered histone 8)
- BMP3 (bone morphogenetic protein 3)
- TSPAN3 (tetraspanin 3)
- FCER2 (Fc epsilon receptor II)
- CERS4 (ceramide synthase 4)
- CDC14B (cell division cycle 14B)
- HPRT1 (hypoxanthine phosphoribosyltransferase 1)
- ARFRP1 (ARF related protein 1)
- HAVCR1 (hepatitis A virus cellular receptor 1)
- NRG1 (neuregulin 1)
- CYP3A43 (cytochrome P450 family 3 subfamily A member 43)
- ARL2BP (ARF like GTPase 2 binding protein)
- EHD1 (EH domain containing 1)
